# Diethylstilbestrol-280 mg/kg in Corn Oil-Rat-Bone marrow-3d

Organism: Rattus norvegicus
Source: Enrichr library DrugMatrix
Set type: genes differentially expressed in rat or human cells and tissues after a compound
Resource: https://ntp.niehs.nih.gov/drugmatrix/

Up-regulated or higher (316):
Acaa2, Acta2, Adam15, Adgre5, Adora3, Adprs, Adra1b, Aif1, Alox5ap, Alpk3, Amfr, Anapc5, Apoa1, Araf, ARD1, Arpc1b, Arv1, Asic3, Atp5mc2, Atp5mc3, Atp5pb, Atp5po, Atp6v0b, Atp6v1c1, Bacc1,
Bach1, Banf1, Baz1b, Bloc1s2, Brd2, Bri3, Bst1, Btf3, Bzw1, C17h6orf62-ps1, C1qa, C1qb, C1qbp, C1qc, C5ar1, Calm3, Canx, Capg, Ccl6, Ccr5, Cd302, Cd47, Cd48, Cd63, Cd74,
Cdc42, Chd3, Chst12, Cln6, Clns1a, Cnn2, Cnpy3, Coa5, Coq7, Cotl1, Cox5a, Cox7a2l, Cpne3, Cpt1a, Ctdsp1, Ctla2a, Ctss, Cuta, Cxxc5, Cyp1a1, Dapk1, Ddx27, Degs1, Diaph1, Dusp2,
Dynll1, Eef1b2, Eef1g, Eif3g, Eif4ebp1, Emc6, Erp29, Etf1, Exoc3l4, F5, Fam111a, Fam98a, Farsb, Fbxl5, Fbxw11, Fcer2, Fcf1, Fcgrt, Fcna, Fermt3, Fgl2, Fkbp1a, Flna, Fmnl1, Foxa3,
G0s2, G6pd, Gda, Gdi2, Ggh, Git2, Glmp, Gpsm3, Gpx3, Grn, Gstp1, Hck, Hikeshi, Hmga2, Hmox1, Hopx, Hspa5, Hspa8, Iah1, Icam2, Id3, Ifit3, Igfbp2, Inpp5f, Isca2,
Itgb2, Itm2c, Jdp2, Kansl1l, Kansl2, Khk, Kmt2b, Kmt5c, Lage3, Lamp1, Lamtor1, Laptm5, Lat, Lcn2, Lcp1, Ldha, Lgals1, Lilrb4, Limd2, LOC100910973, LOC100912041, LOC120101643, LOC498277, Lrg1, Lsp1,
Lyz2, Mag, Manf, Map2k5, Mcpt1, Med1, Mgat3, Mgst1, Mob1a, Mrpl10, Mrpl17, Mrps5, Msmo1, Msrb1, Mtarc2, Mtpn, Myadm, Myo1g, Nap1l1, Nap1l4, Ndufs7, Nedd8, Cbfb, Nkg7, Nlgn2,
Nme1, Npc2, Npm1, Nptxr, Nsun2, Nudt16l1, Nup37, Ogfrl1, Orm1, P4hb, Papss1, Parl, Pcna, Pcsk7, Pecr, Pgam1, Pgls, Pglyrp1, Pik3cd, Pilrb2l2, Pkd2, Plbd1, Pmvk, Pola2, Polr1h,
Polr2g, Popdc2, Ppif, Ppp1ca, Ppp1cc, Ppp1r18, Ppp2r1b, Ppp3ca, Prdx1, Prpsap2, Prr13, Psma1, Psma6, Psmb10, Psmb2, Psmb9, Psmc1, Psmd11, Psmd13, Psme1, Psmg1, Ptgds, Pth2r, Ptp4a3, Ptpn18,
Ptprj, Pts, Pttg1ip, Pycard, Rasa3, Rassf5, Rbm3, Rbpms2, RGD1561181, RGD1563521, RGD1565157, Rgs19, Rheb, Rhog, Rnpep, Rpl12, Rpl29, Rpl32, Rpl35a, Rpl39, Rpl6, Rps10, Rps11, Rps17, Rps3a,
Rps5, Rraga, RT1-Da, Rtl8a, S100a4, S100a9, Sae1, Samm50, Sdf2l1, Sdhb, Selenop, Septin1, Septin5, Serp1, Sert1, Sf3b2, Sft2d1, Sgta, Shisa5, Slc25a3, Slc7a7, Slc7a9, Slpi, Smad5, Smim14,
Sod2, Spp1, Src, Srgn, Srm, Srsf11, Ssr2, Stat3, Sub1, Sumo3, Supt16h, Taldo1, Tfdp1, Thada, Tk1, Tmem176a, Tmem50a, Tmem97, Tnf, Tnfsf12, Tpm4, Tpt1, Triobp, Trrap, Ttyh3,
Tyrobp, Ube2z, Unc119, Uqcrc2, Uqcrh, Usp2, Usp3, Utp3, Vcam1, Vim, Vps29, Vsir, Ybx1, Ywhag, Zfp36, Zfp469

Down-regulated or lower (284):
Cdr2, Adora1, Cdkn2c, H1f0, Chmp5, Xpo1, Rnaset2, Prph, Psme4, Psmc2, Nmnat3, Fam117a, Urod, Gpnmb, Ctbp1, Cnppd1, Ap1s2, Eif5, Lyl1, Mknk1, Coq3, Mrpl53, Memo1, Fam174a, Ca2,
Synj1, Ghdc, Incenp, Carhsp1, Bpgm, Als2cl, Ncapd2, Cpeb4, Abcb10, Hrg, Prdx2, Cltc, Brox, Bckdk, Pip4k2a, Atp2b1, Dennd5a, Bsdc1, Kel, Hp1bp3, Tmem183a, Topbp1, Copb2, Rsad2, Pck2,
Tuba1b, Atad2, Nxt1, Hk1, Tgfbr1, Snrpel1, Bcl2l13, Ccna2, Bcas2, Ccne1, Rps6, Tspan8, Ube2j2, Unc93b1, Atp5mc1, Rb1, Bola3, Lig4, Dus1l, Rpl23, Hectd1, Ccng1, Pgp, Spop, Xpo7,
Ostf1, Sfpq, Asns, Hemgn, Fbxo7, Myo9b, Lsm14a, Btg2, Usp7, Ndel1, Tsc22d4, Serf2, Tmem14c, Dut, Mmp14, Pabir1, Pklr, Nedd4l, Dek, Dnajc9, Myh9, Ube2b, Csrp1, Fbxw5, Gypc,
Cs, Cdc50a, Ppp1cb, Sparc, Tfrc, Bag6, Hipk1, Tcp11l2, Slc16a1, Kmt5a, Mthfd2, Dhrs11, Rps19, Bnip3l, Prkar2a, Alas2, Cnp, Rpsa, Alox15, Slc4a1, Slc30a9, Ifit1, Kcnn4, Gripap1, Pip5k1b,
H2ax, LOC120102456, Ubqln4, Arl6ip5, Usp33, Dohh, Rec114, Tpsb2, Eef1e1, Ypel4, Cops6, Arrb2, Cdc25b, Chchd3, Isca1, Racgap1, Gmfg, Alad, Resf1, Anapc2, Hadhb, Espl1, Uba2, Ucp2, Anp32e,
Smox, Dlgap5, Brd7, Arl4a, Fam120a, Rnf10, Psmd5, Ifrd2, Mta2, Kif15, Snrnp27, HIST1H4B, Selenof, Guk1, Cyb5a, Prc1, Eri1, Igfbp5, Top1, Swi5, Haus4, Zfand6, Furin, Dhrs1, Gclm,
Cmpk2, Phospho1, Trak2, Tmcc2, Mier1, Snx3, Hnrnpm, Fech, Mkrn1, Clk3, Hspe1, Usp32, Tprg1l, Use1, Slc6a18, Map4k3, Abcb6, Plcl2, Akt2, Dnmt1, Hprt1, Mpst, Rmnd5a, Akap17a, Cd36,
Dstn, Sdcbp, Hnrnpk, Nup210, Bud31, Prf1, Atosb, Rpl10a, Zmynd8, Acyp1, Sf3b3, Col9a2, Prg2, Inhbe, Arf5, Eif5b-ps1, Ube2l6, Emb, Adrb2, Hnrnpa1, Mpp1, Cnot10, Hmbs, Slu7, Dnase2b,
Rps15, Minpp1, Ncaph2, Gata1, Ybx3, Rbm8a, Prelid1, Ankrd13c, RGD1564906, Wbp2, Sltm, Fn3k, Psma5, Nfe2, Pacc1, Arl5c, Lig1, Fth1, Cd53, Cenpt, Abtb1, Ip6k1, Rbm10, Rnf139, Stk38,
Ppm1a, Prdx4, Wdr26, Irak1, Stmn1, Cox7b, Mylk2, Stradb, Rac1, LOC366772, Ckap5, Ap2m1, Vdac3, Med25, Anxa1, Sertad2, Pcbp1, Gpsm2, Tubb4b, Gpcpd1, Pi4ka, Arhgap11a, Rbis, Rpl10, Mob2,
Vamp4, Mki67, Vps51, Rrm1, Fcnb, Stmp1, Txnip, Rexo2, Creg1
